Organism: Homo sapiens
Source: Enrichr library LINCS L1000 Chem Pert
Set type: genes differentially expressed after treatment with a drug or compound
Resource: https://clue.io/

Up-regulated or higher (47):
ABCA1, ABHD6, AGK, AICDA, AKAP9, ALDOB, APBA1, APEH, ARHGAP35, ARPC2, AZGP1P1, BNC2, CAPZA2, CASKIN2, CBLL1, CCHCR1, CD81, CDHR1, CEP97, CLN3, CMAS, CREB3L1, DLK2, DNAI2, EP300,
ERGIC3, ESR1, FBXO24, FOXM1, GAPDH, HLTF, HSPH1, IGHM, ITGB5, ITPR2, LOXL1, MARS1, MBNL2, MELK, PTK2B, SMC1A, SYNGR3, TMEM258, TWF2, UTP25, VAMP2, ZSCAN32

Down-regulated or lower (35):
ACAD8, ADAR, ADRB3, ARL3, ATF4, ATXN10, CAMK2A, CARMIL1, CCL19, CDC14B, CDH6, CEND1, CNOT8, COLQ, CRYZ, CSGALNACT2, CTDP1, DAXX, DDX10, DDX28, DNPH1, ENPP1, EPHB1, FUT9, GABRR2,
GNG5, HLA-DMA, IL22RA1, KNOP1, LAMB4, MAPKAPK5, PANX1, PTPRC, SLC26A1, TMT1A

Set: CPC013 HEPG2 6H-BRD-A75931230-10.0
